Tet1 KD mouse GSE26830 sample 1353
Mus musculus, Enrichr library Gene Perturbations from GEO

Study: GSE26830
Set type: genes differentially expressed after knockdown, knockout, mutation or overexpression of the named gene
Resource: http://www.ncbi.nlm.nih.gov/geo/

Up-regulated or higher (386):
2010204K13Rik, 2200002D01Rik, 2210016H18Rik, 2310009B15Rik, 2310030G06Rik, 2310058F05Rik, 2310076G05Rik, 2410006H16Rik, 2610528J11Rik, 4930444M15Rik, 4930447C04Rik, 4930550C14Rik, 6030426L16Rik, 8030474K03Rik, 9130008F23Rik, 9930012K11Rik, Loricrin, Acot13, Acta1, Adgra2, Adgrl2, Ahnak, AI956758, Akt3, Amfr,
Amn, Amotl1, Antxr2, Anxa1, Anxa3, Anxa4, Ap1m2, Ap1s3, Apoe, Arf2, Arhgdig, Arhgef16, Arhgef5, Arl4c, Artn, Atf3, Atf5, Atp8b1, B2m, B4galnt1, Baz1a, Bbx, Bcl2l15, Bhlhe22, Bhlhe40,
Bmp2, Bmper, Ca4, Cachd1, Cadps2, Cald1, Calml4, Camk1d, Capn2, Casp8, Cbr3, Ccl20, Ccn1, Cd44, Cdc50b, Cdcp1, Cdh2, Cdkn1a, Cebpd, Cers3, Cgref1, Cited1, Cldn4, Cldn6, Cldn7,
Cldn9, Clu, Cmtm3, Cnksr1, Col4a1, Col4a2, Colec12, Commd3, Cpeb1, Cpeb2, Cpne8, Crb3, Crct1, Crim1, Crlf1, Crlf2, Crls1, Cryab, Crym, Csn3, Csrp1, Cstb, Cubn, Cxcl16, Cyba,
Cyp4f14, Cysltr1, Dab1, Dab2, Ddit4l, Diaph2, Dkk1, Dok2, Dram1, Dsc2, Dusp1, Dusp14, Dusp4, Dusp5, Dusp6, Dynlt2a3, Dynlt3, Efemp1, Egr3, Elovl4, Emp3, Ermp1, Errfi1, Esam, Esrp1,
Ethe1, Ets1, Eva1a, F3, F5, Fam107b, Fam171b, Fgf5, Fgfbp1, Fgfbp3, Fhit, Fjx1, Flrt3, Flywch2, Fndc3c1, Fosl1, Foxq1, Fthl17a, Ftx, Gabra5, Gadd45a, Galnt7, Gatm, Gdpd1, Gkap1,
Gm16136, Gm16233, Gm2101, Gng10, Gng12, Gpat3, Gphn, Gpx8, Grip1, Gsn, Gstt2, H2-Q2, H2-Q6, H2-Q7, H2-T13, Hacd2, Hbegf, Hdgfl3, Hivep2, Hmga2, Hoxa1, Hrk, Hs3st1, Hsf5, Hspa1a,
Hspa1b, Hspb2, Hypk, Id1, Igfbp3, Il33, Inafm2, Irs1, Itga8, Itpripl2, Jun, Junb, Kbtbd3, Kcnk1, Kcnt2, Kctd12, Kdelr3, Kdf1, Klf6, Klf7, Klhl29, Klhl42, Krt18, Krt19, Krt7,
Krt8, Lgals1, LHFP, Lhx9, Lmo4, LOC102633824, Lpar6, Lpgat1, Lpin1, Lratd2, Lxn, Ly6a, Macc1, Magea9, Magec2, Magohb, Mal2, Malat1, Mapkapk2, Marchf8, Marveld2, Mbnl3, Mcrip2, Mex3b, Mfap3l,
Mkx, Mlkl, Morc4, Mpc1, Mpzl2, Mpzl3, Mt1, Mtfp1, Mylpf, Nbea, Nefm, Nenf, Niban1, Niban2, Nostrin, Nudt18, Nupr1, Ocln, Otud1, Parva, Pcdh8, Pde5a, Pdlim2, Pdrg1, Pea15a,
Peg10, Perp, Phlda1, Phldb2, Pla2g4a, Pla2g7, Plaur, Plek2, Plekhh1, Plin2, Plpp5, Pmaip1, Podxl, Pof1b, Rbp7, Pou3f1, Ppbp, Pphln1, Ppl, Prelid3a, Procr, Prom1, Prrg4, Prss23, Prss8,
Prtg, Ptgs2, Pth1r, Ptpmt1, Ptpn14, Ptpn9, Pmp22, Rab20, Rab25, Rab32, Rap2b, Rasef, Rbm46, Reep5, Rerg, Retreg1, Rhob, Rhod, Rhox13, Rhox5, Rhox6, Rhox9, Rin1, Ripk4, Rnf128,
Zfp36, Rnf39, S100a6, Sat1, Sbsn, Scand1, Sdc4, Senp7, Septin4, Serpinb9b, Serpinh1, Sertad4, Sfmbt2, Sfn, Sfxn1, Sgpl1, Shroom2, Shroom4, Slc23a1, Slc25a24, Slc25a31, Slc25a40, Slc35d3, Slc38a6, Slc39a8,
Slc40a1, Slc9a7, Smim3, Snhg12, Snord104, Sord, Sos2, Sowahb, Sox17, Spin4, Sqstm1, Srgn, Srsf12, St14, St7, Stard10, Stk26, Stx3, Sumf1, Sycp1, Sycp2, Tacstd2, Taf7l, Tagln, Tax1bp3,
Tceal7, Tchh, Tcim, Tent5a, Tfec, Thbs1, Tinagl1, Tmcc3, Tmem181b-ps, Tmem181c-ps, Tmem54, Tmem59l, Tnfrsf10b, Tnfrsf12a, Tpbg, Tspan6, Ttc9, Tulp4, Tusc1, Twist1, Usp27x, Vamp4, Vamp8, Vgll3, Vnn1,
Vopp1, Wnt4, Wwtr1, Yaf2, Zc3h12c, Zdhhc2, Zfas1, Zfp326, Zfp711, Zfp869, Zfp934

Down-regulated or lower (214):
2210418O10Rik, 2310043M15Rik, 4930526L06Rik, 9330199F22Rik, A2m, Abcb1a, Acaa2, Accsl, Actn3, Acy1, AF067061, Aire, Aldh6a1, Alyreffm10, Ampd3, Ankrd35, Apobec3, Armcx1, Aurkc, B4galnt4, BC080696, Bckdha, Bckdhb, Bhmt, Bnip3,
Cabp4, Calcoco2, Capn3, Ccnd1, Cd1d1, Cdh9, Cdhr1, Ceacam1, CLCA4, Cpne9, Cpsf4l, Crisp1, Csad, D1Pas1, Dbp, Dhtkd1, Dpysl3, Ech1, Eddm13, Efhd1, Eif1ad8, Epb41l4a, Epha4, Ephx2, Esrrb,
Evc, Fam111a, Fam169b, Fgf17, Fhod3, Fig4, Fntb, Fxyd6, Fzd5, Gcdh, Gfpt2, Gjb5, Gli2, GM11237, Gm11544, Gm11627, Gm13043, Gm1995, Gm9564, Gna14, Gpat2, Gprasp2, H19, Hck, Hdac6,
Ifitm1, Ift70a1, Ift80, Igf2bp2, Igf2bp3, Igfbp2, Inhbb, Irag2, Jam2, Kctd12b, Kdm3a, Khdc3, Kif14, Klf15, Klf2, Klf4, Klk1, Ldhb, Lefty1, Lefty2, LOC100504348, LOC100504708, LOC101056043, Lrig3, Lrrc2,
Lrrc31, Lrrc34, Ly6g6e, Ly75, Manba, Map2k6, Maz, Mcf2, Mical1, Mras, Msantd5f10, Msc, Myb, Myo1f, Nanog, Ndrg4, Nfatc2ip, Ninl, Notum, Nr1h2, Nt5dc2, Nxf3, Oas1a, Odad4, Mia,
Panct2, Pcyt1b, Pdcl2, Pde1b, Pecam1, Pfkp, Phaf1, Phf11d, Plcb3, Pmel, Porcn, Prdm1, Prdm14, Prmt8, Ptch2, Radil, Rasa3, Rcn3, Rcor2, Rec114, Reep6, Rhpn2, Rnf125, Rnf138, Rpl39l,
Rpp25, Rps6ka5, Rsph4a, Ryr3, Scaf1, Septin9, Sfrp1, Shisa2, Slc11a1, Slc15a1, Slc16a3, Slc47a1, Slc4a5, Slc6a15, Slco4c1, Smarcd3, Smtnl2, Sohlh2, Sox21, Spink1, Spn, St8sia1, Stat4, Sult6b1, Susd2,
Syt4, Tagln3, Tcl1, Tdrd12, Tead2, Terb2, Tet1, Tgfbi, Tgtp1, Tle5, Tmc6, Tnfrsf22, Tnfsf13, Tnip1, Trh, Trim2, Trim63, Tst, Ttpa, Tuba3a, Tubb2a-ps2, Tubb3, Ubtfl1, Usp17la, Usp28,
Vwf, Xlr3b, Xlr4b, Xrcc5, Zbtb45, Zfp74, Zic2, Zic5, Zmat4, Znf41-ps, Zp3, Zranb3, Zscan10, Zscan4a
